# Nifuroxazide

Organism: Homo sapiens
Source: Enrichr library LINCS L1000 Chem Pert Consensus Sigs
Set type: genes differentially expressed after treatment with a drug or compound
Resource: https://maayanlab.cloud/sigcom-lincs/#/Download

Up-regulated or higher (242):
INHBB, IL1RAP, ADAMTS1, GPM6B, MAST4, RAB6B, RHOB, FOXO3, S100P, GPRC5A, MYC, S100A2, RUFY3, COMP, FRY, GSDMB, LYPD3, KRT14, LAD1, TP53BP2, INHBA, LY75, FBXO21, WSB1, SPRR1B,
GCLM, DUSP5, BHLHE41, PPP2R5E, ZIC1, HOXB2, NUP210, CHI3L1, NDRG1, CUX1, NOX4, KRT7, ASPH, NOTCH2NLA, RNASE1, PLN, C3, SCAF4, SFN, APOD, SLC7A11, GIMAP4, EGLN3, CP, GRIA2,
TXN, ST18, ICAM1, SLC2A1, NRN1, ANKRD36, NUP85, SQSTM1, SOD2, NACC2, VANGL1, BRD4, CCL8, KRT6A, AHR, TM4SF1, PSCA, SLC7A5, IFNAR2, PIEZO1, PRAME, ZNF395, LAMC2, VCAM1, AQP1,
PAX6, PDGFRL, HDAC9, IER5, SAMD4A, VLDLR, CTSK, CABIN1, PFN2, TNFAIP2, WNK1, TUBB2B, COL11A1, ZNF12, SQLE, ITGB4, LGALS9, SPINK1, IKBKB, SCRG1, GIMAP6, AKR1B10, PTGS2, CD9, LPP,
C1S, PPP4R1, NAV2, SYNGR3, IRF1, GRB7, APOL1, HEY1, ZBED2, CAMK2N1, KRAS, PLEKHB1, C1RL, KRT6B, CXCL9, RABGAP1L, TIMM9, SOX4, C1R, POLG2, GPNMB, NFKBIA, LPAR1, FYB1, FNBP1,
TSKU, FOSL1, DEPP1, SST, C1QTNF3, GOLGA8A, ACTG2, MEIS1, KYNU, PNMA2, GLUL, FGFR1, DUSP4, CREB5, GNAS, F13A1, CCR1, PAQR6, TRIM29, MXRA5, HMOX1, NCK1, CXCL10, TXNRD1, WBP2,
NRCAM, CCR2, MEOX2, SLC12A7, THBS2, CD84, AEBP1, HOXB7, MICAL2, SPHK1, GPX2, PCOLCE2, MFHAS1, LAMA5, LMOD1, ADM, LDLRAD4, MREG, NBPF10, NPAS2, PFKP, RUNX1, HSPA6, MPZL2, PICALM,
ZEB2, TRAPPC6A, MYH11, FABP4, TRIM9, NPIPB3, CXCL14, KLF2, MTHFD2, NFATC1, PHKA1, PIM1, TACSTD2, DCLK1, CXCL11, CEMIP, ADO, ADAM28, CHST2, HSPA2, EHF, MMP7, CCL2, GGA3, SETD5,
PERP, GSTT1, ATF3, IL32, KAT2B, C1QB, MFAP5, LAMB3, SLC1A3, CDKN1A, TOX, SLC16A6, PIEZO2, CFH, UBQLN2, ZMYM2, PTGIS, TRAF3, CBLB, AKR1C2, ACKR3, S100A14, ACTA2, SPARCL1, VSNL1,
A2M, DSP, FCGBP, PLTP, SMURF1, HLA-DQA1, BIRC3, ENO2, VPS28, NTRK2, R3HDM4, COL15A1, CD163, TAGLN2, AHNAK2, SRPK2, KRT17

Down-regulated or lower (243):
DEFA4, CRYM, SLC35F2, HADH, KLHDC2, SORL1, QDPR, LGALS3BP, RAB13, SNRNP25, DEFB1, DPM1, DEPDC1, HMGB2, SERPINA5, FOCAD, KIF20A, ZBTB18, MFAP2, TSPAN12, ASCC3, DNTT, RFC5, LEPROTL1, MAPRE1,
GLRX2, COQ2, NCAPD3, ERP29, MRPL49, IRF8, ACSL1, PSME1, ADD3, FTO, DERL2, EPCAM, PDIA3, GSTA1, DHCR24, PARPBP, NR2F2, KRT19, ENO3, EXT2, CEACAM1, IFITM3, SERBP1, GLIPR1, CHEK2,
ECD, SRD5A1, NMRK2, MAT2B, GDI2, WASHC4, GNS, MKKS, PTX3, PRKACB, CYB5A, CCNB2, SRPRA, HEBP1, CDC25B, ALOX15B, NCOA4, FCN1, DNAJB9, NDC80, MALT1, CEP55, TUSC3, RAB27A, GFRA1,
JCHAIN, TM7SF2, ACTA1, ATP8A1, CAVIN2, ISL1, YIPF5, EAPP, ARMCX2, ADIRF, CD19, DFFA, CYB561, TRIM22, ARL3, ECHDC1, TRAPPC4, C7, DIAPH2, TMSB15A, PPP1R1A, NEFH, NPR3, WNT5A, NEDD4,
ANXA3, KCNK3, SLC1A1, P3H2, DMBT1, PENK, TNNT1, ARG1, AZGP1, SPC25, WWC2, IL7R, GNG11, SNX7, NPY, CHRDL1, LTA4H, PID1, FHOD3, TOR1B, SLC38A2, DNAJC15, MS4A3, DIRAS3, CRYBG1,
PARK7, AK1, YME1L1, IFIT1, SEPHS1, NFATC3, CD81, FAM111A, OIP5, IFITM1, HNMT, NES, NT5DC2, RPL26L1, HERC5, CKS1B, KDELR3, SRGN, TRIP6, NDUFB5, FABP6, OSBPL8, ATP5F1B, SGCB, CCK,
ZDHHC6, PARM1, SUPV3L1, PAK6, ECHDC3, FKBP11, PSMC3IP, SCML1, ANXA2, SLC26A2, IRF7, LDB2, BDH1, TMEM126B, DCBLD2, CREB3L1, DNAJB6, HSPA8, MDFIC, UNC13B, APOA1, SCGB1D2, CCL5, TNNC2, NRGN,
REXO5, SCGB2A2, MRPL33, B4GAT1, MAD2L1, CHMP4A, ETV1, TOR1A, ACOT7, TRMT5, ASCL1, ID1, SCML2, GLS2, NAT1, MXRA7, FAH, PTGER3, PDSS1, SERPINA1, JMJD6, BST2, NUP37, NREP, GALC,
PAK1IP1, RARRES2, COCH, TARP, SPCS3, PDZK1, GNA11, EPHX2, ADH5, ISOC1, SLC3A1, DLK1, HSD11B2, DLGAP5, NANS, CDC42, AVPI1, ORM1, ACAA2, EBP, PRDX2, ATP5F1C, ARG2, IFI6, RTN2,
GSTZ1, IFITM2, GINS2, SH3YL1, CNPY3, TSPAN13, SRSF6, PDIA4, PDCD4, PON3, PPID, AFF1, TMPRSS2, IDI1, TFPI, SNRPB2, SPR, FDX1
